Organism: Homo sapiens
Source: Harmonizome dataset LINCS L1000 CMAP Signatures of Differentially Expressed Genes for Small Molecules
Set type: small molecule perturbation
Association: gene-small molecule associations by differential expression of gene following small molecule perturbation
Measurement: gene expression by L1000 assay

Increased expression (142):
ASPN, TSC22D1, LAMP3, CXCL8, KDM6A, H2AC6, RAPGEF2, CXADR, SLC38A2, NXN, COL11A1, ANXA3, TUFT1, FOS, NPC1, JUN, GSTP1, SERPING1, DRAM1, SOX4, SMAD3, CAVIN1, LTF, AREG, CCN1,
IGF2BP3, FOXO3, NF1, KLF6, TCF7L2, NCOA2, IER3, RYBP, BRD4, SERPINB2, GABPB1, ITM2C, HBEGF, TIPARP, IFITM1, FOSL1, H2BC4, INHBA, PPP1R15A, NR4A3, HSPA13, TXNIP, STK17A, MALL, ID3,
1060P11.3, HES1, GADD45B, CDCA4, ATP2B1, H2BC8, EREG, H2BC12L, GATA3, SFRP1, MEIS2, H2BC21, IL13RA1, SEC62, AMOTL2, THBS2, CA2, KAT6A, CYP1A1, FNDC3B, TFAP2B, IER2, THBS1, STOM, FOSB,
COL5A2, TPSAB1, RIT1, H2BC5, ETS2, SEC14L1, DOCK4, SC5D, CCN2, EFNA1, H1-2, EGR1, NRG1, KDM5B, GSTM3, RSRC2, H1-0, ZMYM2, TSC22D2, TPSB2, DLC1, ATP1B1, DYRK1A, GEM, F2RL1,
DUSP4, KLF10, FABP7, ITGA8, BTG3, CDK17, NUP58, DUSP1, KLHL24, FOXJ3, BACH1, WEE1, KDM3A, TFRC, SINHCAF, IL13RA2, BTG1, GPRC5A, APLP2, CORO1C, ZFP36, KCNJ15, ADM, ID4, CREM,
LRRC15, CLEC5A, KLK5, NFKBIA, ZFP36L1, DLX2, CXCL10, AEBP1, SERPINA5, GLS, CCNL1, ATF3, PRAME, FOSL2, ARPP19, TFAP2C, PTBP2

Decreased expression (75):
ANKRD36B APPBP2 ATM ATMIN ATP2B2 B3GNT1 BASP1 BPIFA1 C6orf62 CANT1 CD24 CEBPA CLCA1 CLU COG2 CSK CSTA CYP3A5 DGKZ DNAJB1 DOK5 EIF5A ELP1 FANCF FBXO9
FCGBP GJA1 GOLGA8A HMGCS2 HSPA1A HSPA6 HSPA8 IGFBP7 IGHD IGLJ3 INTS3 KCTD12 LARS1 MAT2A METTL13 NHERF1 NMRK1 POLG2 POP5 PSMG1 RAD51C RPP40 RRS1 SEH1L SEL1L3
SETD6 SIRT5 SLC37A4 SPDEF SRGN STAMBP STEAP3 SYNE3 TBC1D9B TCN1 TFF3 TLE1 TOX3 TRAK2 TSEN2 TSPAN31 TXNDC9 UCP2 USP34 UTP14A XBP1 XPOT ZNF185 ZNF302 ZNF573

Set: BRD-A80502530_-666_MCF7_6.0_h_10.0_um
